Gene set: MCF7 BARASERTIB 100NM 24H
Species: Homo sapiens
Database: Enrichr library Sciplex Drug Perturbation Signatures 2025
Set type: genes differentially expressed after treatment with a drug or compound
Resource: https://jaspar.elixir.no/

Up-regulated or higher (499):
TMPRSS4, OSGIN2, TMEM135, RPL30, FBXO22, ITGB5, RDX, HSPA4L, APP, KHSRP, FHIP1A, SUGP2, BRMS1L, FAM13B, RTF2, PPP6R2, USP14, ZHX3, UBA52, CHFR, KRT18, UBE2Z, FRMD5, PTK2, GRB2,
ABR, KIAA0232, GPD2, YY1AP1, LITAF, ABTB2, MARVELD2, BCL2L1, ZMAT3, MAP4K3, RTN4, MRTFA, ERC1, ABHD12, RC3H1, HDGFL3, MYL12B, ANKS1B, DNMBP, UGDH, PAIP2, TSC22D2, ZNF398, BCKDHB, PDE8A,
NFAT5, LTBP1, IGSF1, SLC25A5, BAZ2B, ATP1B1, CLASP1, CASK, CNNM2, SYTL2, LAMP2, LPIN1, YWHAG, GPATCH2, ASCC3, SUCO, RALGAPA1, PAXBP1, SDC4, SEC24B, SERINC5, PALLD, ERO1A, RHOBTB3, SCAMP2,
ITFG1, PSD3, ARID1A, LMBR1, ST3GAL1, RAB31, ATP11C, TAF3, EIF3E, CCDC6, CREBBP, GAN, KRT19, PRSS23, POLH, MBNL1, STRN3, BIRC6, RAD23A, PTPN12, VAV3, ATAD2B, BCAS4, SLC7A5, MYO1B,
LDAH, USP42, RPSA, USP15, SYDE2, HIP1, EFHC1, GRTP1, CTNNA1, PRPF40A, KDM4C, PPP1R13B, TMED8, MBNL2, PTOV1, PLK2, RPS3, INTS2, ADGRL1, XPC, ARIH1, SLCO3A1, SETD5, STX16, ZFR,
CALM1, HSPA4, BAG3, GREB1L, ABL2, RPL14, GNA11, ANXA7, MDM2, PRR11, PTPRK, JUP, ARL15, MB21D2, SATB2, ZNF217, GALNT15, TIGAR, MACF1, GPC6, TGFB1, TTC6, ZNF609, SENP5, TUBD1,
TAF7, REV3L, SPTSSB, TRAF3, ANXA2, SCARB2, MAPK14, LTN1, KDM4B, HSPB1, PUS7, SEMA3C, CSDE1, SECISBP2L, ADAMTS17, HERC4, AAK1, ROBO1, GULP1, PLEKHA7, SCFD1, ITPA, KDM5B, FOXK2, SUSD4,
RPS14, ACBD3, RAB7A, YME1L1, KYNU, WWP1, LATS1, MBD5, ARHGAP32, GLRX3, SULF2, ARHGDIA, DDX54, MCC, LATS2, MPP2, SESN1, DLG5, TMEM165, DST, PIP5K1A, VPS8, MLPH, ANKS1A, PPP6R3,
MACROD2, ATXN7L1, EFL1, ZCCHC8, ATRX, AFF4, DDB2, SH3KBP1, CLDN4, TRPC4AP, TBC1D5, GRB14, KMT2C, RPS6, SLC7A6, IGF1R, SMC4, STARD10, CAMSAP2, ANKRD17, ADIPOR2, ABCC1, RAB1A, DCDC2, UBR3,
PER2, ZFAND6, ATP1B3, FAU, RPS5, VCP, FDPS, PSMD6, ARFGEF1, RNF10, PRKAR2A, RCOR1, PPDPF, S100A10, ALCAM, ZFAND3, GDF15, HID1, KLHL20, PKN1, MIS18BP1, LDLRAD4, SMURF1, CALM2, ERBB4,
EEF1A2, GIPC1, EXOC4, NUMB, KIAA1217, RPS11, PCLO, RNASE12, LGALS3, FOXO1, ABI1, ARMH3, ITPRID2, MED12L, ACTA2, TNFRSF21, EGLN3, PGCKA1, GATAD2A, RPL12, INTS6, RPLP1, CXXC5, EXT1, HS3ST5,
LRBA, VPS53, ERRFI1, DHX32, CHD9, GNB1, SCARB1, ARID2, SLC19A2, THSD4, CAMK1D, MANBA, CUL1, HERC1, MGRN1, SCD5, PGPEP1, GSE1, LEMD3, TASOR2, OST4, RPS6KB1, SSH2, PHF14, KIF5C,
MED27, SH3RF1, CERS6, EDF1, TET2, FCHSD2, ZSWIM6, RCC1L, SRPK2, S100PBP, KIF14, ATG7, SF3B2, SEPHS2, ITGAV, PSMB5, STC2, WDR44, KRT80, VPS72, ELP4, NUDCD3, BTBD7, TGIF1, VDAC1,
R3HDM1, FUT8, CCND1, SAMD12, EDN1, NPNT, KTN1, SLC6A6, TERF2IP, RPRD1A, MAP3K1, CDYL2, FLNA, PCYT1A, ZNF75D, DSTN, GPBP1L1, SIPA1L1, MAP3K13, CAPN8, CPLANE1, PLEKHB2, MYCBP2, SIPA1L3, CYRIB,
PPM1D, MSI2, SEPTIN9, CDPF1, TM9SF3, INPP4B, AGFG1, ATP11A, HSPH1, GIGYF2, DTNA, NRP1, CUEDC1, TP53INP1, LURAP1L, TANC1, GTF2IRD1, PHACTR2, PHLDA3, PTPRE, PACS1, RASSF3, TIMP3, FBXO34, MPHOSPH9,
DENND1A, EIF2AK1, PLOD2, SH3D19, MARK3, QKI, TMCC1, UBR5, EI24, USP3, PSEN1, TOB1, MORC2, ANXA4, POM121C, ATXN2, NCOA3, ANKIB1, AVL9, PXDN, TNPO1, UBL4A, CORO1C, PCDHB16, SORCS1,
CEP128, ACER2, ZFHX3, HIF1A, RFX7, PAPSS2, MYL12A, VMP1, ILRUN, COMMD2, RASEF, SMAD3, CD2AP, IARS1, DSPP, RUNX1, RPL13A, TUBA1A, OTUD7B, PCNX1, PDE4C, CMBL, YWHAZ, AFF1, NSD1,
GLYR1, TENT4A, ARID1B, SESN2, RNF111, RGS6, CTBP2, TPI1, ST6GALNAC2, PFN1, NFX1, GMDS, ETFA, SKIL, SARS2, PSMD13, RERG, XPR1, RPL37, EIF2AK3, USP8, RBPJ, MAST4, ABI2, IMMP2L,
ASAP1, WDR37, BRD4, GAPDH, PPP1R2, PRR14L, BCAS3, DRAM1, CSTPP1, GPRC5A, KSR1, ELOB, DNAJB14, STXBP5, DAAM1, GSK3B, DNAJC5, NEMF, DYNC1H1, PIAS1, NPLOC4, UBE2D3, ABL1, TUBA1C, FBXW7,
DHX29, KPNB1, LPP, DOCK10, RPL35, RPL7, TPD52, ASH1L, USP32, VPS36, EIF4G3, TCF12, TMEM144, RPS17, ATP6V1G1, IRS1, HNRNPF, KANTR, ZDHHC3, FMNL3, LPGAT1, MTMR6, GOLM2, GPR75-ASB3

Down-regulated or lower (499):
ZNF638 USP9X ESR1 SF3B1 HSP90B1 METTL2A DAD1 ATP9A UVRAG GFRA1 NAV1 GATA3 EIF5B HNRNPK RPL5 TUFM H2AC6 APOD GCC2 SLF2 ZSWIM5 ADCY1 SRSF4 BRWD1 SGCG
SFMBT2 NCOR1 HELZ2 IFI27 GPATCH8 SRRT RPL36A RPL3 CPA6 RHOA ANAPC5 PANK2 CLINT1 RPS7 HLCS PLCB1 HOMER2 DLC1 RRBP1 TMEM161A HSP90AA1 RAD23B COL4A5 BSG GTF2H1
YWHAE CCDC125 BRAT1 PITPNC1 BCL9L PMEPA1 SYNCRIP SLC1A5 HIBADH CNKSR3 SSR2 SQLE NXNL2 HOOK2 ADAR ERGIC1 NRG3 PRRC2B KLF7 PMS2 PLOD1 FANCA TTLL10 EPS15L1 LPCAT1
ITM2B IGFBP5 ELOF1 MON2 TXNIP RERE RPRD2 PI4KB TMX1 DIS3L2 LY6E CD164 GTPBP4 ELP2 SLC39A6 CD24 IFI6 ENO1 TRIM37 FKBP3 CDT1 TOR1AIP1 RBM3 NT5C2 RACK1
TMEM245 SMC1A FAF1 SND1 ATP2A2 PLXDC2 ZBTB35 BLTP3A TBC1D9 NCOA7 SDK1 ZNF407 LRPPRC RNF149 ZFP64 TIMELESS PDS5B TNPO3 EVL MAN1A2 TRIM56 NCOA2 ARFGEF3 ZFP36L1 PBX1
RNF130 UBE2H ARMC9 SF3A3 PRP4K MGAT5 TAF1B LCOR MYOF IST1 CDC42BPB PDIA4 SERPINA3 TSPAN14 METTL15 FBP1 SGMS1 CALU AOPEP TANC2 TATDN1 CTNND2 SERINC1 ELAPOR1 HDHD3
SLC9A7 EMCN ECI1 FARP2 EMP2 PEDS1 RSBN1 ANLN EPC2 ZNF121 MTCL2 PEAK1 MXD4 PRDM4 MRNIP SRRM2 MAZ SH3BP5 ADAMTS19 PRKCSH GNA12 HP1BP3 BOD1L1 SMIM44 EPPK1
JMJD1C HNRNPA3 APLP2 PCED1B BRCA1 RNFT1 ATF5 KDELR1 DDX6 HEXD RPL35A SAPCD2 NRBP1 RPL8 CCDC88C HSP90AB1 LARP4B TFF1 GABPB2 TACSTD2 LNX1 EIF3A THRB COL18A1 SGSM2
SBNO1 JARID2 LRP1B NUP155 SLC2A10 LLGL2 TXNDC16 COP1 LGALS3BP ATP1A4 SLC38A1 AMZ1 NPDC1 SCUBE2 SEC16A MYADM TPBG POLA1 SLC7A1 BRI3BP CALR NPM1 RANBP17 METTL16 CNOT6
SUMF2 SNRNP200 ZNF367 NUBPL RAD54L2 UBB CACNA1D KCNK6 SLC25A36 STXBP1 ARSG RGS3 SIK3 SVIL CTSH SUMF1 ERBB3 ACSL3 SFTPA2 TRIM25 PRPF6 AKAP13 ZNF251 MMS22L VPS29
CCDC93 ANKRD11 SYNGR2 NDST1 PHLPP1 RPS9 ENOSF1 DDX46 RPL29 ITGB4 PSMD12 MORF4L2 KHDRBS1 TNRC18 R3HDM2 TTC39C CDK4 PROC PIEZO1 CDK17 IFITM3 KDELR2 COX6B1 CCDC57 SPPL3
EEA1 KSR2 CREB1 ZC3H3 TOGARAM1 BRD1 TUG1 HSH2D FER PRRC2C MCM3 SKP1 MYO16 STAU1 RPL31 SP3 ZNF518A ROCK2 ARHGAP24 TRIP11 TMEM64 RPLP0 H3-3B AUTS2 CCT3
TRMT2B DSCAM GLG1 TOPBP1 BPTF SPTLC2 CORO1B PPM1G RAD51B SPDEF SHANK2 PIP4K2A ARHGAP10 SREBF1 DOP1B CDV3 CSNK2A2 MKI67 WDPCP PPIB TMOD3 ZMYND8 ACTN4 TLN2 SRGAP1
GOLGA3 UBE3A NDUFS1 SETD2 EIF4G1 FLNB MAP4K4 CHCHD3 DNAJC1 EIF3B ABCC5 EIF3H ANK3 AGR2 RHPN2 NKTR CALCR FBXO11 PLEC ARSD PABPC1 CD151 XRCC2 COX6C TNKS2
CYB561 FHIT GNAQ CD81 MPG PPM1E PPIP5K2 DNM2 QTMAN CDC42SE2 CEP55 PPP3CA CANX CDK6 PBX3 HMCN1 PARD6B MARCHF6 ECE1 KIF16B XRN1 ZNRF1 DHX40 HACL2 PRDX5
TCERG1 DPH6 NECAB1 RPAP2 MRTFB PIK3R1 DHX15 GALNT6 CABLES2 XBP1 GSTK1 PSME1 CELSR2 TMBIM6 PCM1 NOP58 SEC63 BCR ZZEF1 TUBB RAPGEF1 SKA2 OGA ALMS1 PRKDC
SPIDR CLDN3 PRKRIP1 TPM4 TRIM44 EIF2AK2 AREG NUFIP2 POLR2A ATAD2 NBPF11 RSRC1 PDIA6 TTC28 GOLGB1 NUCB1 MDN1 MAP3K20 PLOD3 TPM3 HM13 PPM1H CTSB TAPBP BTRC
HIPK2 NAP1L4 RPN1 BRPF3 G3BP1 NBPF15 HLA-E ITPR2 PARP14 IDH2 DLG1 DIAPH1 SKIC3 UBE2O KDM2A RACGAP1 TPR TFDP2 NUCKS1 RPL4 AGO3 ANO10 SYNE2 PTCD3 ARL6IP1
MLEC CHD4 ASAP2 PARD3 DNMT1 RMND5B SCD NR2F2 XPO1 CEP350 POLR1A MCM6 NUCB2 FBXL20 ZNF106 CAMKK2 CEP135 ANP32B TARBP1 DSTYK MARCHF7 ZNF292 TOM1L2 ABHD2 CCNL1
WWOX HSPA5 USP6NL MTHFD1 APBB2 ADNP KAT6B TOP2B TMEM150C AP2S1 GRN ITGB1 ZRANB3 BRIP1 AHNAK CBFA2T3 SLC24A3 CEP192 PUM1 TGOLN2 RNF168 COBLL1 SERF2 MGMT
